Gene set: HRH1 knockdown 96h PC3
Species: Homo sapiens
Database: Enrichr library L1000 Kinase and GPCR Perturbations
Set type: genes differentially expressed after knockdown, knockout, mutation or overexpression of the named gene
Resource: https://clue.io/

Up-regulated or higher (300):
CYLC1, EGLN1, RPL18, NEU3, OR2F2, EDA, PACC1, JMJD6, PKD1L1-AS1, ASMTL-AS1, KCNQ3, NUDT18, PITPNM1, DDX24, SOX30, NFKBIE, GML, GOLGA2, GMEB2, ZNF287, ABCC5, OR2B6, ABHD6, RNF31, BFAR,
TSHZ2, KCNE2, TSG101, USPL1, LBX1, CNTN5, SLC25A5, DEGS1, CFAP46, HOXD11, MKRN3, RANBP17, PEX16, SHANK1, SSX7, SLC66A1, KDM3A, MRPS11, ARMC7, PPP1R37, ATP2A1, DSCR4, ADRA1B, PAPOLG, VAC14,
ATP6V1G2, SLC6A11, SLC28A1, RGS12, RNF17, YY2, DGUOK, GPR15, KRT12, YAF2, RPL23AP32, P2RX6, ZNF451, OR2B2, THPO, TM2D3, SUV39H1, EPHA3, EYA2, LAP3, ADGB, KCNA1, SLC30A10, NCR1, SNAPC3,
PIN1, CABP2, DBF4B, CRACDL, IQCK, HOXD12, IKZF2, TTC21B, MRPL9, MOGAT2, GPR135, TAF4B, LOC646934, LRRC8D, LCOR, PSG4, GUCY2F, SCN2B, GGTLC1, DPP8, PFDN2, TRIM21, F2RL3, ZNF226, FAIM,
GABRG3, CYP2U1, CACNA1G, CCDC30, OSBP, PF4V1, SPATA6L, TRAPPC6A, LOC100287483, B2M, PRKG2, LOC100093698, MED17, VPS53, THAP3, ABCB7, IGH, LIN7B, SCIN, FRAS1, RFX3, LOC220077, RECK, FEM1B, SYDE1,
SEC61G, SYN3, OR1A1, RAB31, RPL4, RPE65, RACGAP1, CHIA, FXR1, EN1, E2F2, PPFIA4, CLBA1, GALE, PVR, KIR2DL4, KIR2DS2, PNMA2, RNF122, LOC647070, LRP1B, SAFB2, NKX3-2, TP53BP1, SULT1B1,
ELAC2, DNAJC4, CDKL5, FUT1, PEX5L, GNAO1, ANKRD34C, IGSF1, WRNIP1, GRIN2B, XRCC4, LATS1, SLC7A9, A4GNT, KIAA0087, SLC5A7, MYL9, SPAM1, SYNGR4, POU4F2, SOX4, ATP8A2, NTSR2, HIF3A, NOS1,
TULP1, NPY6RP, MYOM2, OR10C1, MRAS, AFG2B, GRIN2D, TDRD3, FBP2, DGKQ, KRT24, ADAMTS7, SLC19A4P, ZNF816, SYF2, HRH4, DIAPH2-AS1, SCTR, ATP2B3, GAL3ST1, VIPR2, FAM76A, TRMT9B, HS3ST3B1, TBC1D29P,
LZTS1, MC2R, PDE6H, TNKS, PITPNM3, GP5, TUSC3, DUT, OR7A10, DNAI2, IFT122, PPIEL, RIC3, GDF11, CCDC40, SPACA1, SAMD14, KAZN, SLC14A2, TBC1D30, PARD6A, CCL25, ELK1, ARID4B, BFSP2,
SLC7A4, ELL, FLJ20712, SLC19A1, CDC42EP2, KIR2DS1, TTLL5, MGAT5, CKS2, FER1L4, RUNX1T1, TMEM156, SLAMF8, MPIG6B, SUV39H2, ELF5, BMP3, HPS6, RXFP3, TBX3, TCP10L, PRSS12, NCDN, STAU1, LOC100131825,
CAMK2B, ERN1, CBX8, PPARD, TPRA1, SMR3B, C5AR2, CDHR1, STIMATE, MYCNOS, GRIK1, HLA-G, ADAM18, TTC23, AKIRIN2-AS1, IL21, SPX, ANK2, ABTB2, NSMF, LOC51145, AFTPH, ZFP36, WSCD2, CACNB1,
MYO7A, MAPK10, P2RY1, TACR1, TASOR2, PRR14L, PDPR, AANAT, NDUFAF5, IFNA4, GFRA3, CHD2, ADCYAP1R1, RBMX2, DPM1, ARHGAP26, HYDIN, MOCS1, OR12D2, OR1E1, MELTF, PCDHA2, PDC, WNT3, PDZRN4

Down-regulated or lower (300):
ACP6, ACTR1A, ADPRH, AP4S1, APBB1, APOL5, APOM, APPBP2, ARL6IP4, ARPC4, ART4, ASAP2, ASPM, ATF6, ATG2B, ATP6V0B, ATP6V0E1, BANP, BICD2, BIN3, BIRC5, BPNT1, BRD7P3, BTNL2, C1QTNF3,
C2CD2L, CAB39, CALU, CASP2, CCNT2, CD207, CD247, CDC20, CDC45, CDC50A, CDK4, CDK5R1, CDKN2A, CELA2B, CENPN, CENPT, CHAD, CHD9, CHEK1, CHRNE, CLCN1, CLPS, CNPPD1, COLEC10, COLEC12,
COPA, COPS3, COX15, COX6C, COX8A, CPEB3, CREB1, CROCCP2, CTAGE9, CTDSP2, CTRL, CUZD1, CYLD, CYTH3, DAXX, DCAF11, DCAF13, DCUN1D4, DDB2, DIAPH1, DMTF1, DMTN, DNAJC17, DNMT3B, DOCK1,
DPF1, EAPP, EGF, EIF4H, EIF5, ENTPD2, ERF, ESS2, EVPL, EVX1, EXOC7, EXOSC10, EXOSC5, F11, FAM114A2, FAM89B, FASLG, FBXO21, FBXO41, FFAR3, FGF18, FGFR2, FOXD3, FRMD1, FTCD,
GABARAPL3, GDAP1L1, GIGYF2, GJA5, GMNN, GNAI2, GNAT2, GNPDA1, GOT1, GPBP1L1, GPR39, GRB14, GRK1, H4C6, HDAC7, HECA, HEYL, HMGN2, HNF1B, HNRNPH1, HNRNPK, HSPA9, HTN3, HYOU1, ICAM4,
ID2, IKBKB, IL3, INTS8, ITGAE, ITGB1, ITGB4, KANK3, KATNA1, KCNC2, KCNK10, KDM4D, KEL, KIAA0753, KIF14, KIF20A, KIF2A, KIF2C, KLHDC4, KLHL27, KLHL28, KLKB1, KRT3, KRT36, LAMP5,
LBR, LCN1, LIMS1, LRRFIP2, LYRM1, MAP2, MAPK1, MARCHF3, MARCHF8, MAX, MBOAT2, MCL1, MCM3, MCM5, MDN1, MFN2, MPHOSPH6, MPZL1, MRS2, MSI1, MTHFD1, MTMR9, MTR, NCAPG2, NCOA3,
NR4A1, NUDT7, NUP188, NUP85, NUP93, NXF2, OGA, OGDHL, OR1F2P, OR7A17, OVOL1, PALMD, PALS2, PCF11, PDIA6, PGCKA1, PGPEP1, PHAF1, PHTF2, PITPNB, PLAAT1, PLK4, PNLIPRP1, PNN, POLR2D,
POLR2K, PPIA, PPP2R5A, PPP2R5C, PPP2R5E, PRDM11, PRKCH, PRPF31, PRRX2, PTPN1, PTPRN, PTTG1, PUS1, R3HCC1L, RAB6A, RAD51, RAE1, RARS1, RB1, RBFOX2, RBM25, RBMS1, RCL1, RECQL, RER1,
RGP1, RHCG, RIPPLY3, RNF186, RPIA, RPL32, RPLP0, RPS12, RPS15A, RPS24, RPS3, SAA3P, SACM1L, SDHC, SEC13, SEC14L2, SEC23IP, SH3BP1, SIVA1, SKP1, SLC22A17, SLC24A1, SLC25A32, SLC35F2, SLC43A1,
SLC6A15, SMC1A, SMURF1, SND1-IT1, SNRNP40, SNX13, SPAG7, SPECC1L, SPOUT1, SPP2, SPR, SPTB, SRP72, SRPRA, SRSF6, STK16, STMN3, STN1, SYNCRIP, SYT5, TEK, TES, TFAM, THOC5, TIA1,
TLE6, TMEM109, TMX1, TNK2, TOMM40, TREX2, TRIM36, TRIP11, TRMT13, TRMT2A, TRPV4, TRRAP, TTC3, TTK, TTPA, TUBGCP2, USO1, USP46, UTP3, VCP, VPS13C, WAPL, XRCC5, ZKSCAN5, ZNF587
